Cyclosporin A_SHP-77
Homo sapiens, Harmonizome dataset Tahoe Therapeutics Tahoe 100M Perturbation Atlas

Cyclosporin A perturbation in SHP-77 cell line (Tahoe Therapeutics)

Set type: drug perturbation
Association: gene-drug perturbation associations by differential expression of gene following drug perturbation
Measurement: gene expression by RNA-seq

Increased expression (100):
- PDE10A (phosphodiesterase 10A)
- VGF (VGF nerve growth factor inducible)
- PABPC1 (poly(A) binding protein cytoplasmic 1)
- TENT5A (terminal nucleotidyltransferase 5A)
- EEF2 (eukaryotic translation elongation factor 2)
- CENPF (centromere protein F)
- CAMTA1 (calmodulin binding transcription activator 1)
- SMOC1 (SPARC related modular calcium binding 1)
- TOP2A (DNA topoisomerase II alpha)
- LOC112694756 (uncharaterized LOC112694756)
- MYH9 (myosin heavy chain 9)
- BHLHE40 (basic helix-loop-helix family member e40)
- VEGFA (vascular endothelial growth factor A)
- SNAP25 (synaptosome associated protein 25)
- PTMA (prothymosin alpha)
- SREBF2 (sterol regulatory element binding transcription factor 2)
- FAT1 (FAT atypical cadherin 1)
- NCOR1 (nuclear receptor corepressor 1)
- HUWE1 (HECT, UBA and WWE domain containing E3 ubiquitin protein ligase 1)
- ADAM17 (ADAM metallopeptidase domain 17)
- MPRIP (myosin phosphatase Rho interacting protein)
- MIS18BP1 (MIS18 binding protein 1)
- MATR3 (matrin 3)
- MKI67 (marker of proliferation Ki-67)
- PRKDC (protein kinase, DNA-activated, catalytic subunit)
- SET (SET nuclear proto-oncogene)
- NUMA1 (nuclear mitotic apparatus protein 1)
- FCHSD2 (FCH and double SH3 domains 2)
- INHBA (inhibin subunit beta A)
- PNN (pinin, desmosome associated protein)
- PCCA (propionyl-CoA carboxylase subunit alpha)
- NUP58 (nucleoporin 58)
- PCM1 (pericentriolar material 1)
- NFIA (nuclear factor I A)
- PJA2 (praja ring finger ubiquitin ligase 2)
- PPP6R3 (protein phosphatase 6 regulatory subunit 3)
- NIPSNAP2 (nipsnap homolog 2)
- NCKAP1 (NCK associated protein 1)
- RAD21 (RAD21 cohesin complex component)
- UBR5 (ubiquitin protein ligase E3 component n-recognin 5)
- NUF2 (NUF2 component of NDC80 kinetochore complex)
- PDIA6 (protein disulfide isomerase family A member 6)
- DPYSL3 (dihydropyrimidinase like 3)
- FOXN3 (forkhead box N3)
- XPO1 (exportin 1)
- AFF1 (ALF transcription elongation factor 1)
- XRN2 (5'-3' exoribonuclease 2)
- IQGAP3 (IQ motif containing GTPase activating protein 3)
- TPM3 (tropomyosin 3)
- EIF1 (eukaryotic translation initiation factor 1)
- WRN (WRN RecQ like helicase)
- SETD5 (SET domain containing 5)
- PRRC2A (proline rich coiled-coil 2A)
- HNRNPA1 (heterogeneous nuclear ribonucleoprotein A1)
- RNASE12 (ribonuclease A family member 12 (inactive))
- MBNL2 (muscleblind like splicing regulator 2)
- KIF1A (kinesin family member 1A)
- NIPBL (NIPBL cohesin loading factor)
- CKAP5 (cytoskeleton associated protein 5)
- NAP1L1 (nucleosome assembly protein 1 like 1)
- CTNNA1 (catenin alpha 1)
- CHD1 (chromodomain helicase DNA binding protein 1)
- HMGB2 (high mobility group box 2)
- NAMPT (nicotinamide phosphoribosyltransferase)
- EXOC5 (exocyst complex component 5)
- PPP2R2A (protein phosphatase 2 regulatory subunit Balpha)
- RPL3 (ribosomal protein L3)
- TNRC6B (trinucleotide repeat containing adaptor 6B)
- NR3C1 (nuclear receptor subfamily 3 group C member 1)
- MED13L (mediator complex subunit 13L)
- TOP2B (DNA topoisomerase II beta)
- HGS (hepatocyte growth factor-regulated tyrosine kinase substrate)
- CDK5RAP2 (CDK5 regulatory subunit associated protein 2)
- PRPF8 (pre-mRNA processing factor 8)
- PPME1 (protein phosphatase methylesterase 1)
- SARS1 (seryl-tRNA synthetase 1)
- YY1AP1 (YY1 associated protein 1)
- G2E3 (G2/M-phase specific E3 ubiquitin protein ligase)
- GAS2L3 (growth arrest specific 2 like 3)
- MTHFD2 (methylenetetrahydrofolate dehydrogenase (NADP+ dependent) 2, methenyltetrahydrofolate cyclohydrolase)
- RB1CC1 (RB1 inducible coiled-coil 1)
- PGAP1 (post-GPI attachment to proteins inositol deacylase 1)
- GAPDH (glyceraldehyde-3-phosphate dehydrogenase)
- TXNIP (thioredoxin interacting protein)
- TPX2 (TPX2 microtubule nucleation factor)
- NONO (non-POU domain containing octamer binding)
- SMC1A (structural maintenance of chromosomes 1A)
- ARGLU1 (arginine and glutamate rich 1)
- ATP8B1 (ATPase phospholipid transporting 8B1)
- SPAG5 (sperm associated antigen 5)
- TNKS (tankyrase)
- CDCA2 (cell division cycle associated 2)
- SLC35F4 (solute carrier family 35 member F4)
- XPOT (exportin for tRNA)
- MYEF2 (myelin expression factor 2)
- RPL7 (ribosomal protein L7)
- NKTR (natural killer cell triggering receptor)
- GPCPD1 (glycerophosphocholine phosphodiesterase 1)
- DNAJC1 (DnaJ heat shock protein family (Hsp40) member C1)
- RACK1 (receptor for activated C kinase 1)

Decreased expression (100):
NALF1 NRG1 GPC6 HSP90AA1 GRIK1 NKAIN2 RIMS2 IGFBP5 KCNB2 ADARB2 TSHZ2 RORA ESRRG GPC5 SNTG1 KCND2 SMYD3 CNKSR3 CACNA1A KIF26B MYCBP2 SCG2 PTCHD4 EFNA5 MCTP1
ST18 LSAMP NCKAP5 STAT1 RNF213 ACTG1 ASIC2 FGF14 ZBTB20 KCNMB3 GBE1 CAMK1D PARP14 ADGRL2 TOX COL22A1 GMDS HSPA5 NELL1 STXBP5 SYT1 CACNA2D1 MCL1 RIT2 RALYL
IGFBP2 CACNA1D MDGA2 SDK1 NPAS3 RIGI ZSWIM6 WWOX ZNF804A CHGA ENO1 ZBTB7C SP100 ERRFI1 NBEA KCTD8 NDRG1 MYT1L GDAP1 LRFN2 PCDH9 STC1 DOCK5 EYA2 ASPH
NAV2 SERGEF EPHA6 HSPD1 EIF2AK2 ISG15 MMP26 ITPR2 EXOC4 CCSER1 NLGN1 SGIP1 KCNJ6 MACROD2 DTNA LINGO2 TRIM9 FHIT ZC3HAV1 NOVA1 PLCB1 GNG4 PITPNC1 PEX5L SIPA1L3
